# BRD-K79090631_CGP-60474_LNCAP_24_h_1.11_um

Organism: Homo sapiens
Source: Harmonizome dataset LINCS L1000 CMAP Signatures of Differentially Expressed Genes for Small Molecules
Set type: small molecule perturbation
Association: gene-small molecule associations by differential expression of gene following small molecule perturbation
Measurement: gene expression by L1000 assay

Increased expression (136):
- FGFR3 (fibroblast growth factor receptor 3)
- LTA4H (leukotriene A4 hydrolase)
- GFUS (GDP-L-fucose synthase)
- ALOX5 (arachidonate 5-lipoxygenase)
- CYBRD1 (cytochrome b reductase 1)
- MMP1 (matrix metallopeptidase 1)
- ENO2 (enolase 2)
- PSMB9 (proteasome 20S subunit beta 9)
- ALDH5A1 (aldehyde dehydrogenase 5 family member A1)
- DENND2D (DENN domain containing 2D)
- COL3A1 (collagen type III alpha 1 chain)
- IFITM2 (interferon induced transmembrane protein 2)
- GPC4 (glypican 4)
- H1-2 (H1.2 linker histone, cluster member)
- TARBP1 (tRNA guanosine 2 -O-methyltransferase TARBP1)
- IFI27 (interferon alpha inducible protein 27)
- MEIS2 (Meis homeobox 2)
- IGF2BP3 (insulin like growth factor 2 mRNA binding protein 3)
- COL6A3 (collagen type VI alpha 3 chain)
- AP3S1 (adaptor related protein complex 3 subunit sigma 1)
- TTC3 (tetratricopeptide repeat domain 3)
- AOX1 (aldehyde oxidase 1)
- COG5 (component of oligomeric golgi complex 5)
- MT1M (metallothionein 1M)
- GUK1 (guanylate kinase 1)
- TUBB2B (tubulin beta 2B class IIb)
- PCK1 (phosphoenolpyruvate carboxykinase 1)
- TRIB2 (tribbles pseudokinase 2)
- PLAT (plasminogen activator, tissue type)
- SERPINA5 (serpin family A member 5)
- LAMP3 (lysosome associated membrane protein 3)
- 1060P11.3
- IGFBP2 (insulin like growth factor binding protein 2)
- NQO2 (N-ribosyldihydronicotinamide:quinone dehydrogenase 2)
- NR4A2 (nuclear receptor subfamily 4 group A member 2)
- GSN (gelsolin)
- MPP1 (MAGUK p55 scaffold protein 1)
- ALDH1A2 (aldehyde dehydrogenase 1 family member A2)
- BNIP3L (BCL2 interacting protein 3 like)
- SPARC (secreted protein acidic and cysteine rich)
- VAMP7 (vesicle associated membrane protein 7)
- DDOST (dolichyl-diphosphooligosaccharide--protein glycosyltransferase non-catalytic subunit)
- GUSBP3 (GUSB pseudogene 3)
- CAV2 (caveolin 2)
- IGFBP7 (insulin like growth factor binding protein 7)
- SERPINE2 (serpin family E member 2)
- ENO1 (enolase 1)
- SH3BGRL (SH3 domain binding glutamate rich protein like)
- TFDP2 (transcription factor Dp-2)
- SH3YL1 (SH3 and SYLF domain containing 1)
- FABP4 (fatty acid binding protein 4)
- TPP1 (tripeptidyl peptidase 1)
- GSTP1 (glutathione S-transferase pi 1)
- LDOC1 (LDOC1 regulator of NFKB signaling)
- SERPINF1 (serpin family F member 1)
- NUCB1 (nucleobindin 1)
- AQP1 (aquaporin 1 (Colton blood group))
- A2M (alpha-2-macroglobulin)
- TYROBP (transmembrane immune signaling adaptor TYROBP)
- RGCC (regulator of cell cycle)
- RAMP1 (receptor activity modifying protein 1)
- HLA-G (major histocompatibility complex, class I, G)
- DNAJC6 (DnaJ heat shock protein family (Hsp40) member C6)
- EPCAM (epithelial cell adhesion molecule)
- SEPTIN6 (septin 6)
- ALDH1A3 (aldehyde dehydrogenase 1 family member A3)
- MT1F (metallothionein 1F)
- ACP1 (acid phosphatase 1)
- LGALS3BP (galectin 3 binding protein)
- GPM6A (glycoprotein M6A)
- CCN1 (cellular communication network factor 1)
- MMP9 (matrix metallopeptidase 9)
- HBB (hemoglobin subunit beta)
- RIDA (reactive intermediate imine deaminase A)
- PAM (peptidylglycine alpha-amidating monooxygenase)
- MAN1A1 (mannosidase alpha class 1A member 1)
- VAMP8 (vesicle associated membrane protein 8)
- ISG15 (ISG15 ubiquitin like modifier)
- G0S2 (G0/G1 switch 2)
- CAT (catalase)
- HTATIP2 (HIV-1 Tat interactive protein 2)
- IFI30 (IFI30 lysosomal thiol reductase)
- RNF130 (ring finger protein 130)
- DPYSL3 (dihydropyrimidinase like 3)
- CADM1 (cell adhesion molecule 1)
- PBLD (phenazine biosynthesis like protein domain containing)
- SSR4 (signal sequence receptor subunit 4)
- SERPING1 (serpin family G member 1)
- PYGL (glycogen phosphorylase L)
- TGFB1 (transforming growth factor beta 1)
- HLA-DQA1 (major histocompatibility complex, class II, DQ alpha 1)
- BSG (basigin (Ok blood group))
- CDKN1C (cyclin dependent kinase inhibitor 1C)
- EPHX1 (epoxide hydrolase 1)
- CFLAR (CASP8 and FADD like apoptosis regulator)
- HMGN5 (high mobility group nucleosome binding domain 5)
- PDZD2 (PDZ domain containing 2)
- IDS (iduronate 2-sulfatase)
- CTTN (cortactin)
- RSAD2 (radical S-adenosyl methionine domain containing 2)
- IFITM1 (interferon induced transmembrane protein 1)
- WIF1 (Wnt inhibitory factor 1)
- DAB2 (DAB adaptor protein 2)
- XIST (X inactive specific transcript)
- QPRT (quinolinate phosphoribosyltransferase)
- SNX10 (sorting nexin 10)
- ANKRD36B (ankyrin repeat domain 36B)
- GPX3 (glutathione peroxidase 3)
- SEL1L3 (SEL1L family member 3)
- AAMDC (adipogenesis associated Mth938 domain containing)
- C5AR1 (complement C5a receptor 1)
- CETN2 (centrin 2)
- S100A11 (S100 calcium binding protein A11)
- LYN (LYN proto-oncogene, Src family tyrosine kinase)
- CD46 (CD46 molecule)
- MSRB1 (methionine sulfoxide reductase B1)
- FOLR1 (folate receptor alpha)
- CYB561 (cytochrome b561)
- PLTP (phospholipid transfer protein)
- METRN (meteorin, glial cell differentiation regulator)
- STC1 (stanniocalcin 1)
- ENPP2 (ectonucleotide pyrophosphatase/phosphodiesterase 2)
- KRT19 (keratin 19)
- CCN2 (cellular communication network factor 2)
- PLBD1 (phospholipase B domain containing 1)
- SLC6A8 (solute carrier family 6 member 8)
- RGS5 (regulator of G protein signaling 5)
- KCNMA1 (potassium calcium-activated channel subfamily M alpha 1)
- TMBIM6 (transmembrane BAX inhibitor motif containing 6)
- APOBEC3G (apolipoprotein B mRNA editing enzyme catalytic subunit 3G)
- OSBPL10 (oxysterol binding protein like 10)
- WFDC2 (WAP four-disulfide core domain 2)
- PLVAP (plasmalemma vesicle associated protein)
- MXRA7 (matrix remodeling associated 7)
- RBP1 (retinol binding protein 1)
- LGALS3 (galectin 3)

Decreased expression (129):
KRT14, TFAM, NOP56, PUM1, NFKBIA, ERBB2, USP7, RAB14, CEBPA, MB, SYNCRIP, ZFP36L2, SIK1, CXCL14, KEAP1, DLK1, SLC20A1, CCNA2, HSPH1, GPX2, USP3, TMEM97, DEPDC1, SLC30A1, PIP4K2B,
ARF6, CDKN1A, NXT1, RNPS1, ATP1B1, KRT15, BAG3, PCNA, ATP6V1B2, TRIAP1, MGAT2, H2AX, CRK, SNRPB, GRB10, GPATCH8, CHORDC1, CDC25A, G3BP2, TOMM70, LSM6, TBP, DUSP7, CHERP, NOL11,
CSNK1D, CDC20, DLGAP5, GEMIN4, DNAJB1, PCGF2, NET1, HOXC6, TXLNA, USP22, CA12, CHMP7, CDH1, DAG1, AASDHPPT, AKAP1, NUP98, MAT2A, GAS1, NFIB, GNL3, PDCD2, DPM3, GSPT2, SACS,
ATP2A2, TMEM70, FCGBP, NGDN, SCAND1, FOXO3, IMP3, WDR82, RAE1, ATMIN, TMPO, YWHAE, KRT6B, TOX3, MAPK6, ASS1, CDC42EP4, PNP, GCH1, TRIM29, HSPA8, TOB1, CNOT7, CKS2, CANT1,
SLC38A2, CDC25B, TNFRSF10B, PRP4K, NKX3-1, UTP3, C1orf116, PSMD11, ARHGEF3, XBP1, DDIT4, UBAP2L, PRKCD, GATA2, SLC7A1, MYBPC1, MED1, TMX4, NFYA, SEC24B, LIMCH1, MYC, MAK16, AREL1, CCNB2,
MED17, NUP62, TFB2M, DNTTIP2
